Gene list: CPC006 SNUC4 6H-manumycin a-10.0
Species: Homo sapiens
Database: Enrichr library LINCS L1000 Chem Pert
Set type: genes differentially expressed after treatment with a drug or compound
Resource: https://clue.io/

Up-regulated or higher (110):
JMJD7, NBR1, FCGR2C, KDM3A, DKFZP434A062, CLU, MTCL1, CHD8, MTMR7, CH25H, ENSA, CCND1, GDF3, RBCK1, ANKRD12, FBXO24, RERE, ZNHIT6, C1QA, DPF2, PSMD9, EP300, TBC1D9, SNU13, XPNPEP2,
IGFBP1, TRIB3, NPAS1, IDH3A, NPHS1, HSP90B1, HSPG2, HEMK1, COPS7B, C11orf71, NMT1, GFAP, POU3F2, DDX31, POLR2I, KIF15, ASB4, CCL25, APOE, ABCA6, ZNF787, QTGAL, C5, ENPP1, KCNH4,
TRIM13, BAP1, KRT31, CD40, CILP, FN1, HOXB8, PATJ, ZNF79, ITPR3, COPS8, ITIH3, L1CAM, P2RY14, KBTBD2, AP1M2, ZRSR2, CACNA1I, ABI2, CEP85, HUNK, BTD, CEP68, EPB41L1, HSPH1,
DICER1, ZNHIT3, PIGF, CXXC1, COCH, ABCA5, CLN3, IGLL1, MAP2K2, NTRK2, PKP3, GRK6, HDC, NPHP4, CCDC59, CD81, UBE2C, ZSCAN12, KLHL9, PHGDH, NEU2, NCR3, ADRA2A, AKIRIN2-AS1, PRCP,
WASHC3, GATA2, CHN1, MFNG, TCP10L3, AKAP8L, AGPAT5, MEIS3P1, ABCA1, PTK2B

Down-regulated or lower (68):
AK2, AKR1C1, ALX3, AP3S2, AQP1, ARID5B, ARL3, ASMT, ASPH, ATF6, ATP6V1E1, ATXN7L1, BAMBI, BLNK, BLOC1S1, BMP7, CAPN1, CCL18, CDC5L, CDK10, CHD3, CHRNG, CLDN7, CLN5, CNOT4,
COPB2, CRYBB1, CRYZ, CYFIP2, CYP1A1, CYP3A43, DAG1, DAXX, DHRS2, DHX29, DNAJC15, DNAJC4, DOK4, DPYSL4, DSP, ECEL1, EGFR, EIF1, ELK4, EPHB1, FAIM, FERMT2, FKBP4, FOXG1, FPGS,
GGA1, GNG11, GPX1, HESX1, IFNA2, IL6, JMJD6, KDSR, MYDGF, PDE4DIP, PPP2R5D, PTPRF, SMNDC1, SPATA6, STAT5B, STX4, SUGCT, TSPAN4
